Organism: Homo sapiens
Source: CM4AI KOLF21J CRISPRi Gene Perturbation Atlas, Harmonizome

Up-regulated genes (253):
TTLL2, BTC, OVOL1, GAS2L2, TMEM255A, TSPAN16, RNF222, SERPIND1, C10orf105, ADORA1, TGM6, GPR26, SLC9A2, MAPK8IP2, VWA7, FCAR, HIC1, PIWIL3, SLC5A8, ATG9B, ICAM5, NPIPB8, SPHK1, ITGAD, DHRSX,
SSR3, TAS1R2, PLEKHA8, TRPC7, NUTM2E, SFTPD, GPR179, NOTUM, CRYGC, SFI1, ITIH2, NDST4, TBX22, GPCPD1, SNTN, IL16, CCDC197, BLZF1, DIO1, RPRD1B, CLEC3A, GPRASP1, AP1M1, PINK1, TMT1B,
TBX15, KPNA7, SSC4D, CFP, NMBR, TAS2R43, ZBED11, COL17A1, PRRX1, ACRBP, NKX3-1, H3C3, CIDEA, OR11A1, SULF1, CYP3A7, KLF9, FCGR2A, CSK, CBLIF, RBM20, LRRC66, CIMIP2C, TRPV2, LY6H,
AGK, PRR5L, CRHR2, MAP4K3, PEBP4, ASB6, LILRB3, SMPDL3A, FNDC11, LMBRD2, HMGCS2, HUS1B, IFIT2, PCDHB13, KISS1, FLVCR2, SERPINA5, IRF7, CA9, CCDC146, NOXO1, BANK1, ARHGDIB, ZNF831, CYP21A2,
DCAF5, SERPINB8, ZNF789, SCG2, A4GALT, MAP4K1, MAD2L1BP, UTS2R, AKAP14, CLCA4, SIDT1, MYO1G, NRAP, THSD1, GLI2, SPTB, RIMBP2, KHDRBS2, TTLL10, SKOR1, CSNK2A3, ADCY6, MUC1, USP48, LAMB3,
CSMD3, NPPB, TPP1, TRAPPC9, ADAP2, DCTD, PRSS55, CD68, NR1I3, C8orf90, DND1, C20orf204, B4GALNT1, CFAP299, PSMD3, F7, RASSF3, ACER3, LCNL1, FBN3, FHL5, HRG, CCDC170, PRSS53, AGAP2,
SLC28A1, PTP4A1, RBP2, DNAH12, MAGEB1, CTAG2, RNASEL, IZUMO3, PEAR1, GDNF, CNRIP1, IGFBP3, IRGM, MORN5, TMEM176A, STOML1, GABARAPL1, RBM44, PXDC1, SYTL2, LAIR1, EXOC5, SACK1H, RAD21L1, MMP3,
ITGAL, ILDR2, CGGBP1, SLC5A7, TOE1, GRIK5, ADAM21, PPP1CC, PIK3R3, TP63, SLC22A8, FAM178B, RAB15, PDCD10, CDH9, ZBTB16, NGF, C11orf86, PATE2, DPAGT1, PLGLB1, FAM43B, ZC3HAV1L, NLRP10, ASB12,
ARMCX6, SPACDR, FIBIN, CHTF8, LRRC75A, MTFMT, ZNF461, CFAP53, INHA, COMMD10, GYS2, MAP3K19, ADAM2, CELA3A, VWF, ISLR, WSB2, LRRC26, IL40, ARVCF, GRIN3B, KCTD18, C1QL3, LTBP1, HBZ,
DNAJC16, ERVV-2, LTB4R2, TEX46, CLC, CPA3, OXGR1, GABRR1, NLRC3, AMPD2, CHADL, CPHXL2, SVEP1, LYNX1, HPSE2, NXPH3, AXDND1, LGI1, MTNR1B, SLA, TAFA3, SLC9C2, PAPOLB, HTR1B, PCP4L1,
RAB7B, CIMIP6, TM4SF19

Silenced gene: EXOSC2
